Set: BRD-U68942961_-666_A375_6.0_h_10.0_um
Species: Homo sapiens
Database: Harmonizome dataset LINCS L1000 CMAP Signatures of Differentially Expressed Genes for Small Molecules
Set type: small molecule perturbation
Association: gene-small molecule associations by differential expression of gene following small molecule perturbation
Measurement: gene expression by L1000 assay

Increased expression (67):
1060P11.3, ADGRE5, ADGRG6, AMDHD2, ANK2, APOD, ARHGEF2, ATP2B1, BBOX1, CCL2, CCNB1IP1, CCNG2, CDKN1B, CEBPB, CHI3L1, CTSK, CX3CL1, CXCL3, CXCL8, DDIT3, EFNA1, FARP1, GABRP, H1-2, H2AC6,
H2AC8, H2BC12, H2BC12L, H2BC5, H2BC6, H2BC7, H2BC8, H2BC9, HBP1, HMOX1, HNRNPD, ICAM1, ISG20, KDM3A, KYNU, LOC100505650, MAP7, MTMR11, NAV2, NFKB1, NUPR1, PDGFRL, PEG3, PLK1, PNKP,
PRAME, RAP1GAP2, RELB, SCAND1, SCGB2A1, SCUBE2, SFRP4, SNHG32, STC2, STX1A, TAF1D, TMEM158, TNFAIP2, TNFAIP3, TRPS1, WFDC1, YWHAE

Decreased expression (71):
ADRB2, ALDH1A3, APLP2, AQP3, ARHGDIB, AXL, BAG3, BASP1, C1QB, CALM1, CAV1, CAV2, CCND1, CCND2, CEACAM1, CEACAM6, CEACAM7, COL4A1, COL4A2, CRYZ, DDIT4, DEFB1, DNAJB1, EFEMP1, EMP1,
EPB41L2, EPHB2, FAM3C, FSTL1, GBE1, GNAQ, GPX3, HBEGF, HCLS1, HIGD1A, HSPA1A, IFI27, IGFBP7, KANK2, KCTD12, KDELR2, LAMC1, LAPTM4B, LAPTM5, LIPA, LMO2, LOXL2, MET, P4HB, PDIA3,
PIEZO2, PLAC8, PLAT, PMEPA1, PRSS23, PXDN, RHOBTB3, RPS6KA1, S100A2, SCD, SERPING1, SIK1, SLC1A1, SLC26A2, SPARC, STAB1, TFPI2, TGFBI, TGFBR2, TRIM14, TUBB6
